Organism: Homo sapiens
Source: Harmonizome dataset CMAP Signatures of Differentially Expressed Genes for Small Molecules
Set type: small molecule perturbation
Association: gene-small molecule associations by differential expression of gene following small molecule perturbation
Measurement: gene expression by microarray

Increased expression (100):
- C1QTNF1 (C1q and TNF related 1)
- FFAR3 (free fatty acid receptor 3)
- PPP1R37 (protein phosphatase 1 regulatory subunit 37)
- SERPINB8 (serpin family B member 8)
- TSR3 (TSR3 ribosome maturation factor)
- SLC10A1 (solute carrier family 10 member 1)
- RCAN2 (regulator of calcineurin 2)
- FGF2 (fibroblast growth factor 2)
- DOK2 (docking protein 2)
- HOXB6 (homeobox B6)
- PARVB (parvin beta)
- USH1C (USH1 protein network component harmonin)
- CDH6 (cadherin 6)
- SLC22A7 (solute carrier family 22 member 7)
- CCDC57 (coiled-coil domain containing 57)
- GPR4 (G protein-coupled receptor 4)
- TMPRSS4 (transmembrane serine protease 4)
- FCAR (Fc alpha receptor)
- CLIC5 (CLIC family member 5)
- RNASE2 (ribonuclease A family member 2)
- HAND1 (heart and neural crest derivatives expressed 1)
- MAOA (monoamine oxidase A)
- N4BP2L1 (NEDD4 binding protein 2 like 1)
- COL4A1 (collagen type IV alpha 1 chain)
- TSPOAP1 (TSPO associated protein 1)
- TUBB7P (tubulin beta 7 pseudogene)
- SMAD6 (SMAD family member 6)
- PRB4 (proline rich protein BstNI subfamily 4)
- ASMT (acetylserotonin O-methyltransferase)
- CYP2C9 (cytochrome P450 family 2 subfamily C member 9)
- ALPL (alkaline phosphatase, biomineralization associated)
- LOC100286895 (cell division cycle 27 homolog pseudogene)
- KCNG1 (potassium voltage-gated channel modifier subfamily G member 1)
- CFAP69 (cilia and flagella associated protein 69)
- ELN (elastin)
- JCAD (junctional cadherin 5 associated)
- HHIPL2 (HHIP like 2)
- COL13A1 (collagen type XIII alpha 1 chain)
- CYP3A5 (cytochrome P450 family 3 subfamily A member 5)
- PDE1C (phosphodiesterase 1C)
- IGFBP5 (insulin like growth factor binding protein 5)
- TNK2 (tyrosine kinase non receptor 2)
- NBR2 (neighbor of BRCA1 lncRNA 2)
- TCL6 (T cell leukemia/lymphoma 6)
- CCNP (cyclin P)
- PTAFR (platelet activating factor receptor)
- ZC3H13 (zinc finger CCCH-type containing 13)
- BCAM (basal cell adhesion molecule (Lutheran blood group))
- RBMS2 (RNA binding motif single stranded interacting protein 2)
- SCN2B (sodium voltage-gated channel beta subunit 2)
- GPR37L1 (G protein-coupled receptor 37 like 1)
- PTPN1 (protein tyrosine phosphatase non-receptor type 1)
- PPARD (peroxisome proliferator activated receptor delta)
- DCN (decorin)
- EXPH5 (exophilin 5)
- SRC (SRC proto-oncogene, non-receptor tyrosine kinase)
- SLC14A2 (solute carrier family 14 member 2)
- SV2A (synaptic vesicle glycoprotein 2A)
- BST1 (bone marrow stromal cell antigen 1)
- IGLJ3 (immunoglobulin lambda joining 3)
- RUNX1 (RUNX family transcription factor 1)
- RELB (RELB proto-oncogene, NF-kB subunit)
- FGF23 (fibroblast growth factor 23)
- BGN (biglycan)
- ACOX2 (acyl-CoA oxidase 2)
- CYBB (cytochrome b-245 beta chain)
- SCARF1 (scavenger receptor class F member 1)
- MUC5AC (mucin 5AC, oligomeric mucus/gel-forming)
- PKD1L1-AS1 (PKD1L1 antisense RNA 1)
- PECAM1 (platelet and endothelial cell adhesion molecule 1)
- SPDEF (SAM pointed domain containing ETS transcription factor)
- ADAM18 (ADAM metallopeptidase domain 18)
- MYO9B (myosin IXB)
- FAIM2 (Fas apoptotic inhibitory molecule 2)
- SPIB (Spi-B transcription factor)
- TP63 (tumor protein p63)
- PDK4 (pyruvate dehydrogenase kinase 4)
- AGTR2 (angiotensin II receptor type 2)
- HSPB6 (heat shock protein family B (small) member 6)
- PRELP (proline and arginine rich end leucine rich repeat protein)
- MYBPC3 (myosin binding protein C3)
- PHC3 (polyhomeotic homolog 3)
- KRT75 (keratin 75)
- MXD1 (MAX dimerization protein 1)
- LPL (lipoprotein lipase)
- LAIR2 (leukocyte associated immunoglobulin like receptor 2)
- GABARAPL3 (GABA type A receptor associated protein like 3 (pseudogene))
- NFATC1 (nuclear factor of activated T cells 1)
- SLC30A3 (solute carrier family 30 member 3)
- LILRB3 (leukocyte immunoglobulin like receptor B3)
- EYA4 (EYA transcriptional coactivator and phosphatase 4)
- SLITRK5 (SLIT and NTRK like family member 5)
- SYT5 (synaptotagmin 5)
- TAT (tyrosine aminotransferase)
- SLC16A3 (solute carrier family 16 member 3)
- FCER1A (Fc epsilon receptor Ia)
- VNN2 (vanin 2)
- FHL5 (four and a half LIM domains 5)
- HLA-DOA (major histocompatibility complex, class II, DO alpha)
- EPHA5 (EPH receptor A5)

Decreased expression (99):
- KMT5A (lysine methyltransferase 5A)
- AMT (aminomethyltransferase)
- BRIP1 (BRCA1 interacting DNA helicase 1)
- MAP3K8 (mitogen-activated protein kinase kinase kinase 8)
- PTK6 (protein tyrosine kinase 6)
- EGFL7 (EGF like domain multiple 7)
- CBL (Cbl proto-oncogene)
- PARP12 (poly(ADP-ribose) polymerase family member 12)
- OSMR (oncostatin M receptor)
- LOC642236
- ABHD18 (abhydrolase domain containing 18)
- C9orf40 (chromosome 9 open reading frame 40)
- CLCN6 (Cl-/H+ antiporter 6)
- ABCA7 (ATP binding cassette subfamily A member 7)
- DPY19L1P1 (DPY19L1 pseudogene 1)
- ZBTB48 (zinc finger and BTB domain containing 48)
- CD2AP (CD2 associated protein)
- UBTD1 (ubiquitin domain containing 1)
- FBXL6 (F-box and leucine rich repeat protein 6)
- A2M (alpha-2-macroglobulin)
- STRN (striatin)
- LRP3 (LDL receptor related protein 3)
- IFNAR1 (interferon alpha and beta receptor subunit 1)
- STRA6 (signaling receptor and transporter of retinol STRA6)
- ZNF141 (zinc finger protein 141)
- SOWAHC (sosondowah ankyrin repeat domain family member C)
- NPY1R (neuropeptide Y receptor Y1)
- NT5DC3 (5'-nucleotidase domain containing 3)
- IFIT1 (interferon induced protein with tetratricopeptide repeats 1)
- AFF4 (ALF transcription elongation factor 4)
- THNSL1 (threonine synthase like 1)
- STARD3 (StAR related lipid transfer domain containing 3)
- KDM5C (lysine demethylase 5C)
- SLC9A8 (solute carrier family 9 member A8)
- RNF43 (ring finger protein 43)
- KCNK15 (potassium two pore domain channel subfamily K member 15)
- H1-3 (H1.3 linker histone, cluster member)
- SCHIP1 (schwannomin interacting protein 1)
- MCUB (mitochondrial calcium uniporter dominant negative subunit beta)
- CTC1 (CST telomere replication complex component 1)
- TTF2 (transcription termination factor 2)
- CRY1 (cryptochrome circadian regulator 1)
- EMSY (EMSY transcriptional repressor, BRCA2 interacting)
- CDK20 (cyclin dependent kinase 20)
- IL17RA (interleukin 17 receptor A)
- HOXB2 (homeobox B2)
- PHC1 (polyhomeotic homolog 1)
- LIN7A (lin-7 cell polarity scaffold A)
- GRAMD1C (GRAM domain containing 1C)
- CLGN (calmegin)
- PCDHA6 (protocadherin alpha 6)
- C6orf47 (chromosome 6 open reading frame 47)
- AFAP1 (actin filament associated protein 1)
- TRAIP (TRAF interacting protein)
- TAF15 (TATA-box binding protein associated factor 15)
- RAB5B (RAB5B, member RAS oncogene family)
- ANXA2P3 (annexin A2 pseudogene 3)
- TMA16 (translation machinery associated 16 homolog)
- SLC12A5 (solute carrier family 12 member 5)
- MFAP2 (microfibril associated protein 2)
- CES3 (carboxylesterase 3)
- PTDSS2 (phosphatidylserine synthase 2)
- HIRA (histone cell cycle regulator)
- DDX51 (DEAD-box helicase 51)
- MTHFS (methenyltetrahydrofolate synthetase)
- HAUS6 (HAUS augmin like complex subunit 6)
- NOD1 (nucleotide binding oligomerization domain containing 1)
- ZW10 (zw10 kinetochore protein)
- ZC3H3 (zinc finger CCCH-type containing 3)
- STAG3L4 (STAG3 cohesin complex component like 4 (pseudogene))
- ARHGEF1 (Rho guanine nucleotide exchange factor 1)
- OVGP1 (oviductal glycoprotein 1)
- IFI6 (interferon alpha inducible protein 6)
- BAGE (B melanoma antigen)
- PIP4K2B (phosphatidylinositol-5-phosphate 4-kinase type 2 beta)
- PHEX (phosphate regulating endopeptidase X-linked)
- LGALS3BP (galectin 3 binding protein)
- SPINK4 (serine peptidase inhibitor Kazal type 4)
- SLC44A1 (solute carrier family 44 member 1)
- TPSG1 (tryptase gamma 1)
- PIK3R2 (phosphoinositide-3-kinase regulatory subunit 2)
- SERPINE2 (serpin family E member 2)
- MTMR6 (myotubularin related protein 6)
- VLDLR (very low density lipoprotein receptor)
- MORC3 (MORC family CW-type zinc finger 3)
- CTDP1 (CTD phosphatase 1)
- MAGI1 (membrane associated guanylate kinase, WW and PDZ domain containing 1)
- LMNB1 (lamin B1)
- DOCK1 (dedicator of cytokinesis 1)
- SNTA1 (syntrophin alpha 1)
- CORT (cortistatin)
- TM6SF1 (transmembrane 6 superfamily member 1)
- MTCP1 (mature T cell proliferation 1)
- CPAP (centrosome assembly and centriole elongation protein)
- XK (X-linked Kx blood group antigen, Kell and VPS13A binding protein)
- POLL (DNA polymerase lambda)
- ARHGEF26 (Rho guanine nucleotide exchange factor 26)
- PLCXD1 (phosphatidylinositol specific phospholipase C X domain containing 1)
- PIGN (phosphatidylinositol glycan anchor biosynthesis class N)

Gene list: cefixime-4390
